# HNHA

Organism: Homo sapiens
Source: Enrichr library LINCS L1000 Chem Pert Consensus Sigs
Set type: genes differentially expressed after treatment with a drug or compound
Resource: https://maayanlab.cloud/sigcom-lincs/#/Download

Up-regulated or higher (245):
ABCA2, ABCA5, ABCA8, ABLIM1, ACP6, ACTR10, ADA, ADM, ADO, ADRB2, ANGPT1, ANXA4, APOBEC3G, ARMCX2, ATP10D, B4GALT3, B4GALT5, BST2, BTBD3, CA11, CA2, CA4, CAMK2N1, CAMKK2, CARD8,
CASP10, CASP2, CASP7, CCDC86, CCR2, CCR5, CD58, CHEK1, CHI3L1, CHRNA1, CIAO3, CLC, CLDN7, CLIC3, CLIC5, CNN3, CORO2B, CRABP2, CSF2RB, CST7, CTSW, CXCL14, CXCR3, CYB5A, CYP1B1,
DDX60, DEPP1, DFFA, DLGAP5, DUSP11, ECI2, EDNRB, EFEMP1, EGR2, ENC1, EPHA3, ERBB2, EXT1, F2R, F2RL1, FABP7, FADD, FCGR3B, FEZ1, FKBP1B, FSD1, FSTL1, FZD2, GBP1, GBP2,
GIMAP4, GJA1, GLO1, GNA15, GNLY, GSTK1, GSTM3, GZMA, GZMB, HAS2, HERC5, HERC6, HILPDA, HK2, HOPX, HOXA5, HOXB2, HOXB6, HOXB7, HOXC10, HOXC6, IDH1, IFI35, IFI44, IFI44L,
IFI6, IFIH1, IFIT1, IFIT2, IFIT3, IFIT5, IFITM1, IGLL1, IKZF1, IL18R1, IL32, IL7R, IMPA2, ISG15, JCHAIN, KLF13, KLF9, KLHDC2, KRT17, KRT23, KYAT3, LAMP5, LCP2, LGALS1, LGALS2,
LIMA1, LITAF, LOX, LPAR1, LPL, LRRC17, LSM2, LTF, LY6E, MARCKSL1, MECOM, MELK, MEOX2, MICB, MICU2, MLLT11, MME, MMP10, MMP7, MRPS2, MX1, MX2, MYBL1, MYBPC1, MZB1,
NEDD9, NES, NFATC3, NFE2, NKG7, NKX3-1, NMT2, NOTCH1, NOTCH3, NQO2, NRGN, NUSAP1, OAS2, OASL, OLFML2A, OPN3, OXA1L, PAFAH1B1, PAK1, PCK1, PCLAF, PDGFD, PDLIM1, PDZD2, PDZK1,
PEA15, PF4, PIP5K1B, PLAAT4, PLAC8, PMM2, POLE2, PPBP, PRDX2, PRF1, PSTPIP2, PTGIS, PTGS2, PTPRZ1, PXDN, RAB11FIP1, RABGAP1L, RASGRP1, RCAN2, RCN2, REXO2, RGS4, RGS5, RSAD2, RTN2,
RTP4, RXRA, S100A8, S100A9, SCGB1A1, SH3BGRL3, SH3YL1, SIRPA, SLAMF7, SLC25A24, SLC5A6, SLC6A14, SLC6A8, SOD2, SPG21, SPINK2, SRM, SST, STX3, SV2C, TACSTD2, TAGLN, TBX2, TGFBR3, TIMM9,
TMEM47, TMPO, TNFAIP6, TNFSF10, TPM4, TRIM21, TSKU, TSPAN13, TTC39A, UCK2, UGCG, USP18, VCAM1, VDAC1, VPS72, VTCN1, WLS, XAF1, ZNF106, ZNF22

Down-regulated or lower (248):
ABAT, ABCC5, ACOX2, ADH5, ADIRF, AHNAK2, AHSG, ALOX5, AMIGO2, AOPEP, APOA1, APOA2, APOC1, APOC2, APOH, ARC, ASCL1, ATP2B1, AXL, BASP1, BAZ2B, BCHE, BIK, BTG2, C2,
CA10, CADM1, CCNO, CD4, CDCP1, CDH1, CDH2, CEACAM5, CHMP4A, CKB, CLDN1, CLDN10, CLGN, CNN1, COBL, COL10A1, COX6A1, COX6C, CPE, CSGALNACT1, CSTA, CTNNB1, CTNND2, CXADR, CXCL12,
CYP2E1, DDX3Y, DDX42, DEPTOR, DHCR24, DHCR7, DLK1, DNAH7, DNAJB6, DNAJC12, DNAJC6, DPY19L1, DPYSL3, DST, DUSP4, E2F2, EBP, EIF1AY, EIF5, EPHX1, ETS2, F7, FADS1, FBXL12, FCGBP,
FGB, FGF13, FGL1, FOS, FOSB, FUCA1, GNAI1, GNG11, GNG4, GOLT1B, GPRASP1, GREB1, GRIA2, HDAC4, HMGCS1, HMGN3, HMGN5, HNRNPA1, HNRNPA2B1, HOXD1, HS3ST3A1, HSD17B6, HSPA1A, ICA1, ID1,
IGF1R, IGFBP2, IGFBP5, IL13RA2, IL6ST, INSR, IQCK, IRS1, IRS2, ITGB4, JAG1, JMJD6, JUN, KAT6B, KCNJ16, KCNN4, KDM5D, KLC1, KLK11, KRT15, KYNU, LGR4, MAF, MAFB, MAGEA12,
MAGEA3, MAGEA6, MALL, MAP1B, MARCKS, MCUB, MET, MFSD1, MICALL2, MKNK2, MLF1, MS4A6A, MSLN, MSMO1, MT1F, MT1G, MUC5B, MYB, MYO5C, NACC2, NBEA, NBL1, NCOR2, NEBL, NGRN,
NINL, NKX2-1, NMU, NOL4, NPY, NR2F1, NR4A1, NR4A2, NSDHL, NT5E, NUPR1, ODC1, PCDH9, PCP4, PCSK1, PDCD4, PDGFC, PDK4, PDLIM5, PEG10, PELI2, PER2, PERP, PHF1, PHLDA1,
PHLDA2, PLCB4, PLXNB1, PMEPA1, PMP22, PNN, POLR1C, PPP1R13B, PPP1R3C, PTPRN2, PYGB, RAI2, RAMP1, ROBO1, RPS4Y1, RRAS2, RUNX1T1, SATB2, SERPINA1, SERPINA5, SERPIND1, SFRP1, SGCE, SIK1, SINHCAF,
SLC12A2, SLC19A2, SLC22A4, SLC38A1, SLC39A8, SLCO1B3, SLCO2B1, SMAD1, SORBS2, SPRR2B, SQLE, ST3GAL6, STC1, STIMATE, SYBU, SYT1, SYT17, TACC2, TBC1D8, TCIM, TF, TFF3, TFPI2, TGFA, TIAM1,
TLR4, TMEM255A, TMPRSS3, TMX4, TOB1, TOX3, TPPP3, TRIP12, TSPAN4, TSPYL5, TXNL4B, VPS13C, WASHC4, WNK1, YBX1, YTHDC1, ZBED2, ZBTB18, ZCCHC14, ZDHHC11, ZDHHC14, ZFPM2, ZNF589
